A549 CIMETIDINE 10UM 24H
Homo sapiens, Enrichr library Sciplex Drug Perturbation Signatures 2025

Set type: genes differentially expressed after treatment with a drug or compound
Resource: https://jaspar.elixir.no/

Up-regulated or higher (500):
HUWE1, TMEM164, VKORC1L1, SUPT6H, CNKSR3, CHST11, SND1, NAA25, UBR5, CLEC16A, SUSD1, TP53I3, SMIM44, SNRPD2, YBX3, RPL30, HMOX1, NPEPPS, HPCAL1, AKR1C3, TBC1D5, ZBTB4, TPI1, ATXN10, LARP1,
DNM2, MDM2, HNRNPUL1, NCOA3, LYN, INO80, ANKHD1-EIF4EBP3, TAGLN2, ZNF444, ACTR2, PRKD2, ATXN1, USP32, SNX6, KPNB1, TBX18, PAIP2, NUDT19, GCC2, AGO3, UBE2N, CAPN2, PKM, STXBP5, AKR1B1,
KDM4C, NPM1, FAT1, RFX7, DTYMK, DRAM1, RPS19, COP1, ANKFY1, RNF216, PITPNM2, CDK6, AP2B1, UBE2D3, SLC35F3, ANKRD28, KRT8, EEF1D, SSRP1, PRDX1, EIF4A1, HSP90B1, PLEKHB2, CRIP2, TMEM131,
GTF3C1, PKD1L2, GPATCH8, RABEP1, ABI2, SMG5, SLC25A21, NHERF1, CENPF, GPHN, H3-3B, ZNF652, SAMD1, ELOF1, PROSER3, TAC4, ANXA7, GTF2H1, LARS1, PBX1, ESRRA, TNFRSF10A, PTRH2, UBE2H, ZNF609,
KRT81, NAA15, CUL3, LIMCH1, SNRPB, FUS, VIM, PFN1, SMAD3, AK1, SEMA3A, R3HCC1L, PPM1G, GOLGA4, ZC3H13, RPLP2, CAPNS1, LITAF, AEBP2, QKI, GNPDA1, SLC7A11, GSK3B, MAPK8, PDS5A,
FLOT1, HORMAD1, HSPA4, ITSN2, PRPF40A, GNG11, UCK2, ZFAND5, FAM168B, PRKCA, ABHD12, TTC28, DGKD, PMEPA1, HSPA9, ASPH, KRT18, MYO1E, EIF5B, FBXO17, RPL12, RBM14-RBM4, TRIM26, FRS2, THADA,
GDF15, SEC13, INPP4A, TAF1, STIP1, KIAA1217, SYNCRIP, AP3D1, RORA, B4GALT5, POLR2A, KANSL1, SEMA3C, HMMR, EZH1, AAK1, S100A11, GPS2, EYA4, PDZD8, ALDH3A2, VPS26A, DENND5B, FUBP1, SFPQ,
GLRX3, MACF1, CNNM2, WDR11, USP36, TRIP12, DCBLD2, POLG2, MAGT1, TGFBI, CCAR1, KMT2E, CADM2, ANKRD17, TBC1D4, RAB10, NCKAP1, CBFA2T2, RPS11, UBR3, KMT2A, FBL, BZW2, EIF2S3, INO80D,
PDE4B, AKR1B10, ZFC3H1, TMTC2, YWHAE, CHKA, H1-10, PRAG1, PRPF31, SLCO3A1, DHX8, UBAP2L, MRTFA, PUM3, MAML3, PFKP, CBL, NRCAM, GPRC5A, TBC1D14, MARCHF7, TUBB4B, KDM5B, HSPH1, FOXK1,
HSP90AB1, INVS, REV3L, USP21, PDPR, CCNI, WDFY3, BBS4, NRP1, RRP12, FNDC3B, TNKS2, SPOP, HSP90AA1, PHYKPL, RUVBL2, ASCC3, TEAD1, NCOA6, SERBP1, RAD52, MAP2K5, LHFPL2, ADAM17, NFIB,
XBP1, TMEM120B, TIGAR, MRPL20, FRAS1, DNAJA1, UBA2, TLE1, KIDINS220, MPG, UBE4B, ABTB3, WAC, MLLT10, SLC38A1, CACUL1, PRMT3, IER3, SPATA2L, ACLY, COMMD10, ACTN1, KDM3B, RPS6, ZMIZ1,
LARP4, RPS12, NSD1, GAPDH, LDHB, PUM1, PPM1H, BIRC6, EGFR, ATP1A4, UEVLD, REXO2, GNA11, CEP85L, TANC1, NHSL3, ZBED4, ABCC2, SLC35F5, UBE2Z, ATP1B3, BNC2, GNA13, SBNO1, CTPS1,
ZFHX3, CDK17, RPS14, WIPF2, RAB7A, CHLSN, PCNX4, PRPF6, FBXO11, SKAP2, CYB5B, DPP9, NOL10, ZNF592, TUSC3, NRBP1, MYEOV, ZHX2, APBA2, DYNC1H1, RPL19, KRIT1, HADHA, UVRAG, PPP1R9A,
SLMAP, AHCYL2, SLC25A26, CACNB2, VTI1A, DNAJB6, ASTN2, ABCA1, CEP83, MLEC, GCFC2, POM121C, SNRPD3, PTPRM, PUS7, GCLC, ECPAS, CCND1, TRIML2, CABYR, STAT5B, BLVRB, ENO1, RPLP0, DENND4C,
KYNU, WDFY1, C2CD3, ZSWIM5, NR3C1, GPR39, RPS13, BAZ1A, SHMT1, ERC1, H2AC6, SINHCAF, MED13, ALDH3A1, DERL2, OGA, CAPZB, SLC35E3, RPL23A, TRIM16, EPS15L1, SYNJ2, ACER2, RSL1D1, DOCK5,
MTDH, ZNFX1, IMMP2L, ERO1B, USPL1, VDAC1, DDX5, CSNK2A2, FAF1, MROH1, SHLD2, CELSR1, ANXA1, EREG, ANKS1A, PDSS2, MPHOSPH10, SLX4IP, SLC31A1, SAFB, TCF7L2, SOCS4, ATAD2B, ARHGAP12, HNRNPA1,
DPY19L1, KDM2A, EIF4B, DIAPH1, PPP3CA, BMS1, NEBL, ARIH1, EIF4G2, POLR1B, FXR2, GPATCH2L, PSMC4, CCT3, TMEM135, SMARCA5, STAT1, MAP4, NDUFS1, BABAM2, FZD9, CAVIN1, RTN4, ADAR, TAOK1,
DESI2, MGST1, SETD2, SERPINE2, SLC4A2, PTCD3, TOMM40, ABCC1, RPL37A, ITGA6, SOX4, UBTD2, NFAT5, RCOR1, PHLPP1, VPS72, NAT10, XPC, MEIS2, URB1, GSR, DDX18, WAPL, USP15, ANKRD23,
PPIP5K2, NRG1, NRIP1, RNASE12, MAML2, ABL2, TXNRD1, URI1, FBXO34, TRAM1, CLU, NUP88, HNRNPC, CEMIP, HERC4, RNASEH1, GALNT15, ATXN2, HECW1, POLR3A, MYOF, PROCR, NLK, XRCC5, CLIC1,
PPME1, GPC1, TCERG1, ACTN4, FLNB, GPBP1L1, RASSF3, DDX24, CHCHD6, SEC63, CPNE8, SQSTM1, TUBB, CUL5, SLC20A2, CNTLN, GPC6, KLF16, KRT7, UBA52, METAP2, MYO10, POLH, CTBP2, RPS3

Down-regulated or lower (499):
ABCC3, ABCC4, ACSL3, ADCY9, AFG2A, AGFG1, AGR2, AHI1, AKAP13, AMIGO2, ANAPC16, ANK3, ANKIB1, ANKRD12, ANXA4, AOPEP, AP2A2, AP3B1, APBB2, APPBP2, ARHGAP18, ARHGAP26, ARHGEF28, ARID1B, ARL15,
ARRB1, ASAP1, ASL, ASPM, ATAD2, ATOSA, ATP1B1, ATP2A2, ATP2B1, ATP9A, AUTS2, AVEN, B4GALT1, BCAS1, BCAS3, BCAT2, BCL2L1, BCL9L, BCLAF1, BICD1, BLM, BLTP2, BLTP3A, BOD1L1, BPTF,
BRAF, BRCA1, BRCA2, BRI3BP, BRIP1, C5, CACNA1D, CACNA2D1, CALR, CALU, CAMK1D, CAMK2D, CBX5, CCDC57, CD46, CD55, CDC27, CDC42BPA, CDC42SE2, CDK13, CDKL5, CEACAM6, CELF1, CEMIP2, CFH,
CHD7, CHORDC1, CLDN2, CLIP2, CLPTM1, CLYBL, CNKSR2, CNOT10, CNTN1, CNTNAP3B, COBL, COL18A1, CORO1C, CP, CPLANE1, CPLX2, CRADD, CREBBP, CSGALNACT1, CST1, CSTPP1, CTSD, CUX1, CXXC5, CYP24A1,
CYRIB, CYSTM1, DAPK1, DBF4B, DDX46, DDX56, DENND4A, DERA, DIAPH3, DIP2B, DIS3L2, DNAJC22, DNMBP, DPP8, DSCAML1, DSN1, DST, DSTN, DUSP4, ECE1, EEA1, EHBP1, ELF2, EMC8, ENSA,
EPHX1, EPS15, ERBIN, ERC2, ERRFI1, ETFA, EVA1C, EXOC6, EXOC6B, EXT1, EZR, FA2H, FADS2, FAM222B, FANCA, FANCC, FBXL18, FBXL20, FBXO42, FCGBP, FGA, FGB, FGG, FHIP2A, FLNA,
FMNL2, FN1, FTH1, FTL, FTO, G3BP2, GALNT11, GALNT2, GAN, GARRE1, GATAD2B, GDNF, GEN1, GGH, GNB5, GNE, GNS, GOLM1, GPCPD1, GPRIN3, GPX2, GRN, H2AZ2, HACD3, HDLBP,
HEATR5A, HECTD4, HFE, HIF1A, HIP1, HIPK2, HMGCS1, HOOK3, HP1BP3, IFT74, IFT88, IGF2BP1, IGF2BP2, IGFBP4, IKBIP, IL13RA1, IL6ST, ILF2, INPP4B, IPO11, IPO9, IQSEC2, IST1, ITGB5, JMJD1C,
JUP, KANK1, KCNT2, KHSRP, KIF13A, KIF14, KIF5B, KNL1, KNTC1, KTN1, LAMC1, LARS2, LASP1, LDHA, LDLR, LGR4, LMNB1, LPP, LRP10, LRRFIP2, LSM14A, LUC7L, MAP3K13, MAP3K2, MAP4K3,
MAP7, MAPKAP1, MARCHF5, MARK3, MBD4, MBD5, MBNL1, MCM8, MCU, MDM4, MED13L, MEGF8, MGLL, MIA2, MKI67, MLLT3, MLPH, MMS22L, MPHOSPH9, MTUS1, MUC5AC, MUC5B, MUSK, MYADM, MYO18A,
MYO19, MYO1D, MYO5A, N4BP1, NAP1L4, NBEA, NCOA2, NCOR2, NEB, NEDD4, NEDD4L, NEIL3, NEK9, NFATC2IP, NFIA, NFKB1, NFX1, NHSL1, NIPBL, NLN, NOLC1, NOSTRIN, NR4A2, NR6A1, NSD2,
NUBPL, NUCKS1, NUDCD3, NUMB, NUP205, NUP210, OGDH, OPHN1, OSBPL10, OSBPL3, P4HB, PALLD, PAPPA, PATJ, PBRM1, PCDH9, PCM1, PCMTD1, PCNT, PCNX2, PDCD4, PDE10A, PDE1C, PDE4D, PDE7A,
PDE7B, PDE8A, PDIA4, PDLIM5, PDS5B, PECR, PER2, PHACTR4, PHGDH, PHIP, PICALM, PIR, PLAUR, PLCB1, PLCH1, PLD3, PLD5, PLEKHA6, PLEKHH2, PLS1, POLR1A, PON2, PPP1R10, PPP1R21, PPP2CB,
PPP2R5E, PRIM2, PRKAA2, PRKCE, PRKDC, PRPF38B, PRPF8, PRR11, PRRC2C, PSD3, PSEN1, PSME4, PTGR1, PTMA, PTPN11, PTPN12, PTPN13, PTPRF, PUM2, R3HDM1, RAB22A, RAB6A, RABAC1, RABGAP1L, RAD18,
RALGAPA2, RALGAPB, RANBP10, RANBP17, RAPH1, RARRES1, RBM33, RBM47, RBM6, RBMS1, RBMX, RBPMS, RECQL, REPS1, RFWD3, RFX3, RHOBTB1, RHPN2, RICTOR, RILPL1, RMDN1, RNF19A, RNF213, RPN1, RPN2,
RPS18, RPS24, RRBP1, RREB1, RTN3, SAMD4A, SDC1, SDCCAG8, SEC23A, SENP6, SERPINB1, SESTD1, SFMBT1, SHANK2, SIPA1L3, SLC12A2, SLC22A3, SLC23A1, SLC25A13, SLC25A2, SLC27A2, SLC35D2, SLC38A2, SLC38A9, SLC39A11,
SLC44A1, SLC7A5, SLTM, SMAD2, SMARCA2, SMC1A, SMC3, SMIM14, SNAP25, SP3, SPPL2A, SSH2, SSR2, ST6GAL2, STIL, STK24, STK39, STRBP, STX8, SUPT16H, SVIL, SYAP1, SYNGR2, SYT1, TACC1,
TAF15, TANC2, TBC1D8, TBK1, TBL1XR1, TECPR2, TGOLN2, THSD4, THSD7A, TLK2, TLN2, TM4SF20, TMCC1, TMED10, TMEM230, TMEM245, TMEM41B, TMOD3, TMPRSS4, TNRC6A, TNS3, TOB1, TOM1L2, TOP2A, TOP2B,
TOP6BL, TOPBP1, TP63, TPM1, TPM4, TRA2A, TRIM37, TRPC1, TSPAN14, TTBK2, TTLL10, TUBD1, TUBGCP5, UACA, UBASH3B, UBE2D2, UBE2E1, UBE2E2, UBE2K, UBE3C, UBR1, UGGT1, UNC13B, UNK, USP34,
USP54, UTRN, VCL, VMP1, VPS13A, VPS54, WDR33, WDR44, WDR59, WDR76, WIPF1, WSB1, WWC2, WWOX, YWHAQ, ZBTB7A, ZDHHC20, ZHX3, ZMAT4, ZNF217, ZNF33A, ZNF704, ZSWIM6, ZZZ3
